# CPC006 SW948 6H-mdv3100-0.25

Organism: Homo sapiens
Source: Enrichr library LINCS L1000 Chem Pert
Set type: genes differentially expressed after treatment with a drug or compound
Resource: https://clue.io/

Up-regulated or higher (94):
ADK, ADRA1A, ALDH1A2, AP1M2, APOA1, ARHGEF16, ASAP2, ATXN10, BMAL1, BRAP, CBLL1, CEP68, CLU, COX7C, CSK, CTBP2, CTTN, CXCR5, DDX42, DUSP6, EDA, EHD2, ENSA, EPS15, EYA2,
FASTKD5, GM2A, GNG12, GNG5, GTPBP8, HBB, HNF4A, HTR5A, HUNK, HUS1, IBTK, ID3, IDH3B, IFI44, IFT81, IL16, IL21R, ISG20L2, ITGA2B, ITGB1BP1, ITGB5, KAZN, KCNG1, KDM5B, KIF15,
KIF17, LAMB4, LDLRAP1, LILRB3, LMF2, LRPAP1, MIA2, MLX, MOG, MYO10, NOX4, NRP1, NRXN2, NUDT7, NUP133, OPRM1, OR10J1, P2RY13, PATJ, PDE6G, PDPK1, PIGF, PLCE1, PLIN3, PPFIBP2,
PPIC, PRCP, PRPF4, PRPSAP2, RPS16, SHTN1, SLC26A1, SYNRG, TANC2, TGFB1, TMT1A, UBR7, ZFAND5, ZNF783, ZNF787, ZNF79, ZNHIT2, ZNHIT3, ZNHIT6

Down-regulated or lower (36):
AMT SEC22B EPHB1 ABHD5 DENR ATP6V0C CENPE CHI3L1 BRD4 GABRR2 EIF1AX DKC1 ARL3 ARPP19 SIKE1 CD7 AKT3 AMZ2 CD59 KIAA0319L CCR3 PLXNA1 LINC00652 BBX DNAH3
CROCC BEND5 HEG1 CEACAM1 AP3S2 DHRS9 GNL3L IKBKE ATP9A DEPDC5 AQP1
